Set: CPC018 ASC 24H-erythromycin ethylsuccinate-10.0
Species: Homo sapiens
Database: Enrichr library LINCS L1000 Chem Pert
Set type: genes differentially expressed after treatment with a drug or compound
Resource: https://clue.io/

Up-regulated or higher (36):
- AKAP13 (A-kinase anchoring protein 13)
- AKIRIN2-AS1
- BBS4 (Bardet-Biedl syndrome 4)
- CALM1 (calmodulin 1)
- CD40 (CD40 molecule)
- DR1 (down-regulator of transcription 1)
- DTNA (dystrobrevin alpha)
- FBLN2 (fibulin 2)
- FBXO9 (F-box protein 9)
- G6PC2 (glucose-6-phosphatase catalytic subunit 2)
- GUF1 (GTP binding elongation factor GUF1)
- HAVCR1 (hepatitis A virus cellular receptor 1)
- HES1 (hes family bHLH transcription factor 1)
- HMBS (hydroxymethylbilane synthase)
- HNF4A (hepatocyte nuclear factor 4 alpha)
- IFNAR1 (interferon alpha and beta receptor subunit 1)
- IPO9 (importin 9)
- KHDRBS3 (KH RNA binding domain containing, signal transduction associated 3)
- KIF15 (kinesin family member 15)
- MAP2K2 (mitogen-activated protein kinase kinase 2)
- MEIS3P1 (Meis homeobox 3 pseudogene 1)
- MTMR7 (myotubularin related protein 7)
- NBR1 (NBR1 autophagy cargo receptor)
- NCR3 (natural cytotoxicity triggering receptor 3)
- NRG1 (neuregulin 1)
- NUDT7 (nudix hydrolase 7)
- OLFML2B (olfactomedin like 2B)
- PLEKHH3 (pleckstrin homology, MyTH4 and FERM domain containing H3)
- PLPP3 (phospholipid phosphatase 3)
- PPP2R5E (protein phosphatase 2 regulatory subunit B'epsilon)
- PRSS23 (serine protease 23)
- TG (thyroglobulin)
- WWC2 (WW and C2 domain containing 2)
- ZKSCAN5 (zinc finger with KRAB and SCAN domains 5)
- ZNF821 (zinc finger protein 821)
- ZNF862 (zinc finger protein 862)

Down-regulated or lower (65):
- ACVR1 (activin A receptor type 1)
- ADSS2 (adenylosuccinate synthase 2)
- AGO2 (argonaute RISC catalytic component 2)
- AP1S1 (adaptor related protein complex 1 subunit sigma 1)
- APMAP (adipocyte plasma membrane associated protein)
- APOC4 (apolipoprotein C4)
- ARMH3 (armadillo like helical domain containing 3)
- ARSD (arylsulfatase D)
- ATP2B2 (ATPase plasma membrane Ca2+ transporting 2)
- ATP6V0C (ATPase H+ transporting V0 subunit c)
- ATP7A (ATPase copper transporting alpha)
- ATP9A (ATPase phospholipid transporting 9A)
- ATXN7L1 (ataxin 7 like 1)
- B4GALT3 (beta-1,4-galactosyltransferase 3)
- BLNK (B cell linker)
- BLOC1S1 (biogenesis of lysosomal organelles complex 1 subunit 1)
- BMAL1 (basic helix-loop-helix ARNT like 1)
- BUB1 (BUB1 mitotic checkpoint serine/threonine kinase)
- C2 (complement C2)
- CAPNS1 (calpain small subunit 1)
- CAPRIN2 (caprin family member 2)
- CCNC (cyclin C)
- CD7 (CD7 molecule)
- CDC14B (cell division cycle 14B)
- CDH2 (cadherin 2)
- CEP135 (centrosomal protein 135)
- CERS4 (ceramide synthase 4)
- CHD3 (chromodomain helicase DNA binding protein 3)
- CIB2 (calcium and integrin binding family member 2)
- CYLD (CYLD lysine 63 deubiquitinase)
- DDX31 (DEAD-box helicase 31)
- DMP1 (dentin matrix acidic phosphoprotein 1)
- DNAJC4 (DnaJ heat shock protein family (Hsp40) member C4)
- DOCK6 (dedicator of cytokinesis 6)
- EID1 (EP300 interacting inhibitor of differentiation 1)
- ENPP1 (ectonucleotide pyrophosphatase/phosphodiesterase 1)
- ESR1 (estrogen receptor 1)
- ETF1 (eukaryotic translation termination factor 1)
- FAM120A (family with sequence similarity 120 member A)
- FAM149B1 (family with sequence similarity 149 member B1)
- FUBP1 (far upstream element binding protein 1)
- GFAP (glial fibrillary acidic protein)
- HESX1 (HESX homeobox 1)
- HLA-DRA (major histocompatibility complex, class II, DR alpha)
- ITGA10 (integrin subunit alpha 10)
- LHCGR (luteinizing hormone/choriogonadotropin receptor)
- MRPS16 (mitochondrial ribosomal protein S16)
- NALF2 (NALCN channel auxiliary factor 2)
- NEU2 (neuraminidase 2)
- NFX1 (nuclear transcription factor, X-box binding 1)
- NOL3 (nucleolar protein 3)
- NOTCH1 (notch receptor 1)
- NRSN2 (neurensin 2)
- NRTN (neurturin)
- OPLAH (5-oxoprolinase, ATP-hydrolysing)
- PNLIPRP1 (pancreatic lipase related protein 1)
- PRB1 (proline rich protein BstNI subfamily 1)
- RACK1 (receptor for activated C kinase 1)
- RASGRF1 (Ras protein specific guanine nucleotide releasing factor 1)
- RRN3 (RNA polymerase I transcription factor RRN3)
- TMEM230 (transmembrane protein 230)
- TMEM231 (transmembrane protein 231)
- VPS9D1 (VPS9 domain containing 1)
- WIPI1 (WD repeat domain, phosphoinositide interacting 1)
- YJU2 (YJU2 splicing factor homolog)
